# CPC008 PC3 24H-BRD-K89209981-10.0

Organism: Homo sapiens
Source: Enrichr library LINCS L1000 Chem Pert
Set type: genes differentially expressed after treatment with a drug or compound
Resource: https://clue.io/

Up-regulated or higher (39):
- ACO2 (aconitase 2)
- ADD3 (adducin 3)
- APEH (acylaminoacyl-peptide hydrolase)
- ASAP2 (ArfGAP with SH3 domain, ankyrin repeat and PH domain 2)
- BATF (basic leucine zipper ATF-like transcription factor)
- CACYBP (calcyclin binding protein)
- CBFA2T2 (CBFA2/RUNX1 partner transcriptional co-repressor 2)
- CD3E (CD3 epsilon subunit of T-cell receptor complex)
- CDHR1 (cadherin related family member 1)
- CEP76 (centrosomal protein 76)
- CHRDL1 (chordin like 1)
- COPS7B (COP9 signalosome subunit 7B)
- CPD (carboxypeptidase D)
- CREB3L1 (cAMP responsive element binding protein 3 like 1)
- CST6 (cystatin E/M)
- DNAH3 (dynein axonemal heavy chain 3)
- DNAI2 (dynein axonemal intermediate chain 2)
- DNMT1 (DNA methyltransferase 1)
- DPT (dermatopontin)
- DSG2 (desmoglein 2)
- FBXO9 (F-box protein 9)
- GMNN (geminin DNA replication inhibitor)
- ICAM2 (intercellular adhesion molecule 2)
- ITSN1 (intersectin 1)
- KCNJ5 (potassium inwardly rectifying channel subfamily J member 5)
- KCNMA1 (potassium calcium-activated channel subfamily M alpha 1)
- LHX1 (LIM homeobox 1)
- LMO4 (LIM domain only 4)
- MFNG (MFNG O-fucosylpeptide 3-beta-N-acetylglucosaminyltransferase)
- NAXD (NAD(P)HX dehydratase)
- NFIB (nuclear factor I B)
- PAX4 (paired box 4)
- PLCE1 (phospholipase C epsilon 1)
- PRPF18 (pre-mRNA processing factor 18)
- RAB3GAP1 (RAB3 GTPase activating protein catalytic subunit 1)
- RGS10 (regulator of G protein signaling 10)
- TBC1D1 (TBC1 domain family member 1)
- VEGFA (vascular endothelial growth factor A)
- WSB1 (WD repeat and SOCS box containing 1)

Down-regulated or lower (7):
BABAM2 ZSCAN2 FZD1 JMJD6 CRB1 CLDN7 CYSLTR2
